CRCGN015_HEPG2_48H:B05
Homo sapiens, Harmonizome dataset Carcinogenome Chemical Perturbation Carcinogenicity Signatures

DMSO perturbation at 48 h in HEPG2 (Carcinogenome)

Set type: small molecule perturbation
Association: gene-small molecule perturbation associations by differential expression of gene following small molecule perturbation
Measurement: gene expression by L1000 assay

Increased expression (8):
- KDM5A (lysine demethylase 5A)
- TBPL1 (TATA-box binding protein like 1)
- RAD51AP1 (RAD51 associated protein 1)
- VEGFD (vascular endothelial growth factor D)
- ORC3 (origin recognition complex subunit 3)
- SF3A3 (splicing factor 3a subunit 3)
- FBXO11 (F-box protein 11)
- LYRM1 (LYR motif containing 1)

Decreased expression (5):
PSME1 RPS4Y1 PCCB HPRT1 MAP6D1
